buspirone-6743
Homo sapiens, Harmonizome dataset CMAP Signatures of Differentially Expressed Genes for Small Molecules

Set type: small molecule perturbation
Association: gene-small molecule associations by differential expression of gene following small molecule perturbation
Measurement: gene expression by microarray

Increased expression (100):
- ACTN3 (actinin alpha 3)
- ACVR1B (activin A receptor type 1B)
- ADAM12 (ADAM metallopeptidase domain 12)
- ADAM22 (ADAM metallopeptidase domain 22)
- ADH1A (alcohol dehydrogenase 1A (class I), alpha polypeptide)
- ADPRH (ADP-ribosylarginine hydrolase)
- AHCYL1 (adenosylhomocysteinase like 1)
- AIF1 (allograft inflammatory factor 1)
- ATF5 (activating transcription factor 5)
- ATP2B4 (ATPase plasma membrane Ca2+ transporting 4)
- ATP6V1C1 (ATPase H+ transporting V1 subunit C1)
- ATP6V1G2 (ATPase H+ transporting V1 subunit G2)
- BAAT (bile acid-CoA:amino acid N-acyltransferase)
- BBC3 (BCL2 binding component 3)
- CD6 (CD6 molecule)
- CD86 (CD86 molecule)
- CD8B (CD8 subunit beta)
- CLCN7 (Cl-/H+ antiporter 7)
- COL21A1 (collagen type XXI alpha 1 chain)
- CTSZ (cathepsin Z)
- CYP2B7P (cytochrome P450 family 2 subfamily B member 7, pseudogene)
- DGCR8 (DGCR8 microprocessor complex subunit)
- DHRS7 (dehydrogenase/reductase 7)
- DLGAP1 (DLG associated protein 1)
- DPY19L1P1 (DPY19L1 pseudogene 1)
- DSTYK (dual serine/threonine and tyrosine protein kinase)
- DYRK1B (dual specificity tyrosine phosphorylation regulated kinase 1B)
- EHMT1 (euchromatic histone lysine methyltransferase 1)
- ELOVL2 (ELOVL fatty acid elongase 2)
- ETV1 (ETS variant transcription factor 1)
- ETV6 (ETS variant transcription factor 6)
- EYA4 (EYA transcriptional coactivator and phosphatase 4)
- FGB (fibrinogen beta chain)
- FLJ21369
- FUT6 (fucosyltransferase 6)
- GABRR2 (gamma-aminobutyric acid type A receptor subunit rho2)
- GJA8 (gap junction protein alpha 8)
- GNG7 (G protein subunit gamma 7)
- GPR135 (G protein-coupled receptor 135)
- GPR21 (G protein-coupled receptor 21)
- HBS1L (HBS1 like translational GTPase)
- HDAC6 (histone deacetylase 6)
- HECW1 (HECT, C2 and WW domain containing E3 ubiquitin protein ligase 1)
- HIC2 (HIC ZBTB transcriptional repressor 2)
- HIPK3 (homeodomain interacting protein kinase 3)
- ING4 (inhibitor of growth family member 4)
- KCNS1 (potassium voltage-gated channel modifier subfamily S member 1)
- LAMC2 (laminin subunit gamma 2)
- LIPG (lipase G, endothelial type)
- MAP1B (microtubule associated protein 1B)
- MAP3K13 (mitogen-activated protein kinase kinase kinase 13)
- MARK2 (microtubule affinity regulating kinase 2)
- MON2 (MON2 regulator of endosome-to-Golgi trafficking)
- N4BP1 (NEDD4 binding protein 1)
- NF1 (neurofibromin 1)
- NNAT (neuronatin)
- NPC1 (NPC intracellular cholesterol transporter 1)
- NYNRIN (NYN domain and retroviral integrase containing)
- ODAD2 (outer dynein arm docking complex subunit 2)
- OGDHL (oxoglutarate dehydrogenase L)
- PEX5L (peroxisomal biogenesis factor 5 like)
- PFKFB4 (6-phosphofructo-2-kinase/fructose-2,6-biphosphatase 4)
- PIP5K1A (phosphatidylinositol-4-phosphate 5-kinase type 1 alpha)
- PKNOX1 (PBX/knotted 1 homeobox 1)
- PPIAL4A (peptidylprolyl isomerase A like 4A)
- PPP3R1 (protein phosphatase 3 regulatory subunit B, alpha)
- PRM1 (protamine 1)
- PRO2964
- PRR5 (proline rich 5)
- PRY (PTPN13 like Y-linked)
- PTAFR (platelet activating factor receptor)
- PVT1 (Pvt1 oncogene)
- RDH8 (retinol dehydrogenase 8)
- REPS1 (RALBP1 associated Eps domain containing 1)
- RHOT2 (ras homolog family member T2)
- RPS3A (ribosomal protein S3A)
- RUNX1 (RUNX family transcription factor 1)
- SLC4A4 (solute carrier family 4 member 4)
- SLC9A8 (solute carrier family 9 member A8)
- SRSF7 (serine and arginine rich splicing factor 7)
- TAGLN3 (transgelin 3)
- TBCD (tubulin folding cofactor D)
- TCF12 (transcription factor 12)
- THRB (thyroid hormone receptor beta)
- TMEM231 (transmembrane protein 231)
- TNFAIP3 (TNF alpha induced protein 3)
- TNPO2 (transportin 2)
- UAP1L1 (UDP-N-acetylglucosamine pyrophosphorylase 1 like 1)
- UTP14A (UTP14A small subunit processome component)
- VCL (vinculin)
- VDAC3 (voltage dependent anion channel 3)
- VPS41 (VPS41 subunit of HOPS complex)
- VWA5A (von Willebrand factor A domain containing 5A)
- WSB1 (WD repeat and SOCS box containing 1)
- YIPF4 (Yip1 domain family member 4)
- ZFP64 (ZFP64 zinc finger protein)
- ZMIZ2 (zinc finger MIZ-type containing 2)
- ZNF506 (zinc finger protein 506)
- ZNF609 (zinc finger protein 609)
- ZNF771 (zinc finger protein 771)

Decreased expression (99):
TBXAS1, H1-3, NEUROD1, ZNF862, BFSP1, TNFSF9, AGMAT, EPHA7, ZNF471, FUZ, COX6A2, TMEM132A, ADAM2, EGR2, PCDHA5, POLL, JMJD4, AURKC, IFT140, CDH7, VPS33A, FAAP100, AHDC1, MTSS2, MOCS1,
MAP3K7CL, PCDH12, OSR2, FBXL7, ALPK1, IL36RN, FOXRED2, CASP5, ZNF385D, ZNF529, APOC4, TAF15, NPM3, C22orf46P, ELSPBP1, H2AC14, GLS2, LOC257152, PLXNA3, PLA2G15, FRMD8, FRS2, HOXA7, BATF3, DSPP,
CCDC88C, JUNB, POMT2, BEX1, CALCOCO1, TSC22D4, SCG5, EN2, CLEC2B, TRPC5, TSNAXIP1, FLT4, KRT34, DDX31, CPZ, RHBDF2, CRMP1, NPFFR1, MXRA8, CDT1, CSRP3, CRYBA2, SERPINB2, DCSTAMP, CENPO,
HOXC8, GARNL3, KCTD15, LIME1, NAG18, RPGRIP1L, STK25, HOOK1, RAG2, CYP7B1, SLC22A1, STEAP4, GALNT14, RTL10, ACSL5, MAP3K6, CASS4, PCOTH, EXD3, CARTPT, CCDC85C, MUC3A, PRAMEF10, ODF2
